# Systematic Non-Coding Mature Sperm GSE88732 1

Organism: Mus musculus
Source: Enrichr library RNAseq Automatic GEO Signatures Mouse
Set type: genes differentially expressed between conditions of a GEO RNA-seq study

Up-regulated or higher (250):
Cbx6, Bbs9, Phospho1, Anxa6, Clk2, Chd9, Gm12896, Anxa11, Piezo1, H2-D1, Trim41, Ttyh3, Pck2, Itga3, Srebf1, Tbx2, Per1, Col26a1, Anxa4, Ogdh, Ldhd, Tubb2a, Myh9, Cmtm4, Cnot12,
Tep1, Ptges, Ctns, Tubg1, Dop1b, Sphk1, Mms19, Mapk3, Rfx3, Eif4g1, Ppfia4, Lrba, Kif1a, Syn2, Chd4, Wwc1, Hnrnpa0, Ptgs1, C1qtnf12, Ccnd1, Dusp1, Entrep1, Slco2a1, Ptk2b, Brinp3,
Akt1s1, Ncam1, Slc17a7, Itpr3, Hpgd, Micall2, Itm2b, Slit3, Patz1, Anapc2, Zfp219, Gata3os, Cacna1d, Plppr2, Col15a1, Unc45a, Nr2f6, Actn4, Src, Pi4ka, Jund, Niban1, Abca3, Erf, Plcd1,
Atg2b, Hspa1a, Brwd1, Aldh4a1, Asap3, Ptms, Lypla2, Fbxo2, Slc49a4, Mlph, Caskin2, Atp9a, Pnpo, Gnas, Prrc2b, Vwa8, Sorl1, Ly6e, Grb7, Kif21b, Bcr, Sox4, Arhgap23, Tapbp, Plac8,
Rnf213, Nucb1, Ppp6r1, Vwf, Nfic, Furin, Arl4d, Ncor2, Tfe3, Bcl9l, Capn1, Irf2bpl, Git1, Kdm6b, Plxnb2, Mdh2, B2m, Dlgap3, Elf3, Gldc, C4bp-ps1, Sec16a, Sh3bgrl3, Ezr, B4galnt4,
Flna, Csmd2, Dbp, Arhgef12, Fads2, Iqce, RP23-402O17.1, Lrp2, Atp1a1, Gpx3, Srebf2, 5031439G07Rik, Wars1, Gipr, Nlrc5, Gstp1, Mroh3, Med12, Adgre5, Acaa1a, Adh1, Igsf9, Sptbn2, Mast4, Gse1,
Midn, Snd1, Adck5, Emb, Pax2, Dnaaf9, Trio, Papss1, Notch1, Myo6, Hspa1b, Spint2, Grina, Hacl2, Rusc1, Nherf1, Arf5, Arhgap45, Dock9, Dusp5, Pepd, Tnfrsf13c, Fam171a2, Comt, Tcn2,
Ptp4a3, Lmtk3, Gm5174, Flnb, Col18a1, Supt6, Nup155, Clasp1, Gm12895, Sipa1l3, Gipc1, Pcbp4, Sik1, Plb1, Prex1, 4921528I07Rik, Snx18, Recql4, Irak1, Adam15, Nadsyn1, Qsox1, Tmem51, Myo1b, Map3k6,
Cited1, Jup, Celf5, Zbtb7a, Yeats2, Shmt2, Ank3, Pkd1l3, Fads6, Llgl2, Cpne5, Tnrc6b, Krt8, Miga1, P2rx3, Rbm47, Myo15a, Chd7, Rptor, Gga2, Tmem132a, Osbpl7, Cldn3, Adgrb1, Shroom3,
Slc9a1, Cotl1, Mgrn1, Pdcd11, Ptprf, Vav2, Tasp1, Lamc2, Irgq, Trappc6a, Acss2, Hoxb3, Nhsl3, Pim1, Clasrp, Grn, Ddr1, Lmna, Abcg2, Kcnip2, Mdh1, Pygl, Mvp, Fanca, Mcf2l

Down-regulated or lower (249):
Ypel1, 4930503B20Rik, Ncbp1, Nup50l, Tubb4b, Sparc, Ran, Usp8, Supt20, Gm2a, Ccdc60, Akap3, Tprn, Rnf151, Gmps, Zc3h14, Capstert, Gm14226, Cdca2, Cfap36, Nipbl, Tekt4, Crybg3, Hsp90aa1, Ccdc181,
Taf9, Tulp2, Ccdc116, Mlf1, Tsnaxip1, Slc16a7, Ccdc54, Rif1, Best1, Matr3, Atr, Nol8, Top2a, Spata21, 1700034J05Rik, Fbp1, Akap19, Pabpc6, Zfp541, Tuba3b, Psip1, Rsph1, Spmip4, Arc, Kif2b,
Pfkp, Tuba3a, Asrgl1, Marchf10, Pcm1, Spink2, Fyttd1, Garin2, Creb3l4, Fabp9, Usp1, Cog6, Ldhal6b, Ropn1l, Ybx1, Pwwp3a, Arl4a, Fam221b, Adam1b, Stag3, Dynlt2a2, Brap, Setx, Dnajb1, Hdgfl1,
H1f9, Vps13a, Ssh2, Tmco5a, Lrrc27, Fam170b, Ube2d2b, Arhgap5, Tcp10b, Ttc4, Diablo, Gykl1, Ldhc, Adam2, Ccdc38, Sycp2, Fbxw10, Morc2b, Cdkl3, 1700001J11Rik, Ppp2r5c, Mael, Zfp451, Lrwd1, Calm2,
Sccpdh, Phospho2, Ybx3, Spag6l, Cfap206, Zfp39, Efhc1, Tesmin, Slc22a16, Fam187b, Cfap68, Drc2, Lyar, Ccer1, Nek2, Rnf32, Ints10, Pomt1, Tsga8, Trim37, Lrrcc1, BC100451, Gk2, Cdca3, Tasor2,
Sppl2c, Hsf5, Spata1, Spesp1, Ptpdc1, Mnmip1, Mtfr1, Syce1, DUSP13, Meig1, Hspa2, Dnah12, Tmem97, Papolb, Hmgb4, Tdrd6, Txnrd3, Adam3, Piwil2, Mtmr6, Efcab5, Tpp2, Sucla2, Spata24, Mtch2,
Spata4, Eid3, Dmrtb1, Cimip4, Nasp, Tnp1, Vdac3, Ccdc185, Mroh4, Cmtm2a, Rnf17, Phf7, Rimbp3, Hspa1l, Galntl5, Chn2, Dpysl3, Ropn1, 1700030J22Rik, Nphp1, Ift140, Actl7b, Ybx2, Clec2m, Spata6l,
Tuba8, mt-Co3, Qrich2, Nup205, Lancl2, Ccdc39, Rb1cc1, Stk33, Pgam2, Tcp10a, Pabpc2, Dkkl1, Sqor, Marchf11, Rai14, Srpk1, Cfap97, Pdcl2, Brdt, Hmox2, Sprtn, Fsip2, Psmc3, Septin12, Ccin,
Allc, H2bc1, Tcp1, Smc4, Vps26a, Oscp1, Spata31f3, Rangrf, Tcp10c, Btbd16, Usp47, Prm1, Lca5l, Dynlt1b, Kif27, Tex15, Cep72, Aqp7, Nme8, Cenpv, Slc2a5, Tekt1, Haspin, Adam32, Gm128,
Prss59, 1700010I14Rik, Dis3l, Arhgap29, Cfap69, Tmsb10, Elapor1, Fam229b, Tdrd1, Adam5, Dpep3, Tcam1, Psme4, Ppp3r2, Nectin3, Efhd1, Odf4, Dnali1, Phyhipl, Erich3, Lypd4, Csnk2b, Ddx4, Actrt2

Study: GSE88732
